LJP006 SKBR3 3H-CGP-60474-1.11
Homo sapiens, Enrichr library LINCS L1000 Chem Pert

Set type: genes differentially expressed after treatment with a drug or compound
Resource: https://clue.io/

Up-regulated or higher (36):
- A2M (alpha-2-macroglobulin)
- ABHD2 (abhydrolase domain containing 2, acylglycerol lipase)
- ACTC1 (actin alpha cardiac muscle 1)
- AK1 (adenylate kinase 1)
- AKR1C1 (aldo-keto reductase family 1 member C1)
- AKR1C2 (aldo-keto reductase family 1 member C2)
- ALDH5A1 (aldehyde dehydrogenase 5 family member A1)
- AQP9 (aquaporin 9)
- ATP2B1 (ATPase plasma membrane Ca2+ transporting 1)
- CETN2 (centrin 2)
- COL3A1 (collagen type III alpha 1 chain)
- COX7A1 (cytochrome c oxidase subunit 7A1)
- CPS1 (carbamoyl-phosphate synthase 1)
- FAXDC2 (fatty acid hydroxylase domain containing 2)
- GSTP1 (glutathione S-transferase pi 1)
- HSD17B4 (hydroxysteroid 17-beta dehydrogenase 4)
- IGFBP2 (insulin like growth factor binding protein 2)
- ITM2C (integral membrane protein 2C)
- LTF (lactotransferrin)
- MAMLD1 (mastermind like domain containing 1)
- MPPED2 (metallophosphoesterase domain containing 2)
- NGRN (neugrin, neurite outgrowth associated)
- OAT (ornithine aminotransferase)
- PIR (pirin)
- PRAME (PRAME nuclear receptor transcriptional regulator)
- PSPH (phosphoserine phosphatase)
- SERPINE2 (serpin family E member 2)
- SERPINF1 (serpin family F member 1)
- SORD (sorbitol dehydrogenase)
- SULT1A1 (sulfotransferase family 1A member 1)
- SYNM (synemin)
- TPM2 (tropomyosin 2)
- TSPAN31 (tetraspanin 31)
- UCHL1 (ubiquitin C-terminal hydrolase L1)
- VIM (vimentin)
- WFDC2 (WAP four-disulfide core domain 2)

Down-regulated or lower (87):
JCHAIN, ID3, TFPI2, SNRPB, SLC20A1, EFNA1, SPRR1B, CXCL14, IGFBP6, TBP, PLK2, YTHDF1, MMD, TSPAN4, CDKN1B, KIF14, CCNF, FRZB, IER3, FASTKD5, HES1, KLK5, SLC30A1, SPRR1A, DDIT4,
GNG11, ZFP36L2, INAVA, TFAP2B, DNAJB1, MCL1, JADE2, PLK1, NUP62, C3, ZNF22, ADO, PPL, CDC25A, MAT2A, TUFT1, CDC25B, AUTS2, NNMT, KRT6B, ID1, NEDD9, MYC, HLF, ADM,
S100A2, NET1, NFKBIA, KRT19, IER5, TACC1, CEBPB, DLC1, EIF1, ID2, RBM15, PER2, MARCKS, SCGB2A2, MMP7, MAFF, GSPT2, SMAD7, WEE1, TM4SF1, IER2, SOX9, KRT14, CDCA4, NXT1,
TGFBR2, KRT7, AURKA, ZMIZ1, ISG20L2, ETS2, CST1, KRT23, DKK1, TIPARP, ARHGAP29, CDC20
